Organism: Homo sapiens
Source: Enrichr library LINCS L1000 Chem Pert
Set type: genes differentially expressed after treatment with a drug or compound
Resource: https://clue.io/

Up-regulated or higher (35):
- ABR (ABR activator of RhoGEF and GTPase)
- ADRA1A (adrenoceptor alpha 1A)
- AGRN (agrin)
- AKT3 (AKT serine/threonine kinase 3)
- BSPRY (B-box and SPRY domain containing)
- BTNL2 (butyrophilin like 2)
- CCND1 (cyclin D1)
- CD44 (CD44 molecule (IN blood group))
- CDHR1 (cadherin related family member 1)
- CNMD (chondromodulin)
- CRYGB (crystallin gamma B)
- CYP2W1 (cytochrome P450 family 2 subfamily W member 1)
- DENR (density regulated re-initiation and release factor)
- DICER1 (dicer 1, ribonuclease III)
- DOCK6 (dedicator of cytokinesis 6)
- DTL (denticleless E3 ubiquitin protein ligase adapter)
- EGFR (epidermal growth factor receptor)
- EP300 (EP300 lysine acetyltransferase)
- ERLIN1 (ER lipid raft associated 1)
- ESR1 (estrogen receptor 1)
- FN1 (fibronectin 1)
- HSD17B11 (hydroxysteroid 17-beta dehydrogenase 11)
- HSP90B1 (heat shock protein 90 beta family member 1)
- IGHM (immunoglobulin heavy constant mu)
- IL16 (interleukin 16)
- MAPRE3 (microtubule associated protein RP/EB family member 3)
- NR0B1 (nuclear receptor subfamily 0 group B member 1)
- NR0B2 (nuclear receptor subfamily 0 group B member 2)
- NREP (neuronal regeneration related protein)
- PPP1R14B (protein phosphatase 1 regulatory inhibitor subunit 14B)
- PTK2B (protein tyrosine kinase 2 beta)
- SYNGR3 (synaptogyrin 3)
- TFDP1 (transcription factor Dp-1)
- TMEM258 (transmembrane protein 258)
- WASHC3 (WASH complex subunit 3)

Down-regulated or lower (36):
ADGRE5, AKT1, AMDHD2, ANO2, AOX1, ASMT, ATP2A3, ATP6V0C, BCAR3, C2, CALM1, CARMIL1, CDKN2D, CNOT6, COCH, COPS7B, COPS8, EAF2, GP2, HLA-DMA, ID4, LPGAT1, PTPN21, STAT5B, VIPAS39,
ZNF783, ZNF787, ZNF79, ZNF862, ZNHIT2, ZNHIT3, ZNHIT6, ZSCAN12, ZSCAN16, ZYX, ZZEF1

Gene list: CPC009 A375 6H-BRD-K36354764-10.0
